Set: 24hr chlorpropamide
Species: Rattus norvegicus
Database: Enrichr library TG GATES 2020
Set type: genes differentially expressed in rat or human cells and tissues after a compound
Resource: https://toxico.nibiohn.go.jp/english/

Genes (158):
Rfc4, Spc25, Gas5, Clec4a2, Aspm, Ap5s1, Bckdha, Kif20a, Mcm5, GM4961, Rrm1, Hmmr, Dscc1, Trim59, Hycc2, Fabp2, Ttk, Cdca3, Ccnb1, Pttg1, Depdc1, Spc24, Map4k4, Arpc4, Mboat1,
Rad51b, Mdc1, Rbm5, Depdc1b, Saxo6, Kif18b, Stil, Racgap1, Tat, Tkfc, Cenpt, Mcm7, Cdkn2c, Prlr, Plk4, Plk1, C2h4orf46, Ccnb2, Cenpn, Zfp207, Sack1d, Dpm1, Tk1, Itga7, Pbk,
RPS4L, H2ax, Noct, Ca3, Alas1, Sv2b, Atr, LOC100911671, Dlgap5, Lgals1, Kif23, Dsn1, Ube2c, Mcm6, Cenpe, Nusap1, Alox15, Myh10, Rasgef1b, Kifc1, Gins4, Tagln, Rbm39, Ncald, Slc38a2,
Cdca8, Tmco4, Atp1b1, Dut, Shcbp1, Knstrn, Tubb5, Sys1, Pclaf, Dync2h1, Tubb6, Kif11, Cenpf, Itga6, Tubb4b, Top2a, Ect2, Fen1, Fabp5, Cdc20, Wdhd1, Ezh2, Dctpp1, Ube2t, Hamp,
Zwilch, Melk, Wee1, Nuf2, Tacc3, Lyst, Mki67, Incenp, Ccna2, Sapcd2, Cenpk, Cdkn3, Igsf6, LOC102548267, Smc2, Pklr, Tmed9, Ccnf, Ift57, Cdca2, Ncaph, Kif22, Bub1b, Cenpq, Hnrnpa1,
Ska1, Smad7, Cdk1, Gtse1, Aurkb, E2f1, Mxd3, Hnrnpa2b1, Zfp367, Mybl1, Gpt, Iqgap3, Spdl1, Espl1, Tcf19, Aurka, Pabpn1, Uhrf1, Foxm1, E2f2, Birc5, Prc1, Homer1, LOC100912093, Timeless,
Spag5, Haus4, Cks2, Mafb, Ugt2b34l1, Cenpw, LOC102555400, Arhgap11a
